Gene set: BRD-K30677119_PP-30_SKLU1_6.0_h_11.1_um
Species: Homo sapiens
Database: Harmonizome dataset LINCS L1000 CMAP Signatures of Differentially Expressed Genes for Small Molecules
Set type: small molecule perturbation
Association: gene-small molecule associations by differential expression of gene following small molecule perturbation
Measurement: gene expression by L1000 assay

Increased expression (90):
- PLAAT4 (phospholipase A and acyltransferase 4)
- GPR37 (G protein-coupled receptor 37)
- ZFPM2 (zinc finger protein, FOG family member 2)
- BEX4 (brain expressed X-linked 4)
- FGF13 (fibroblast growth factor 13)
- AMPD3 (adenosine monophosphate deaminase 3)
- BLNK (B cell linker)
- CHI3L1 (chitinase 3 like 1)
- ATF3 (activating transcription factor 3)
- RCBTB2 (RCC1 and BTB domain containing protein 2)
- EFNA1 (ephrin A1)
- NPY1R (neuropeptide Y receptor Y1)
- AQP3 (aquaporin 3 (Gill blood group))
- ASS1 (argininosuccinate synthase 1)
- CPB1 (carboxypeptidase B1)
- ADD3 (adducin 3)
- CXCL12 (C-X-C motif chemokine ligand 12)
- CAMK2N1 (calcium/calmodulin dependent protein kinase II inhibitor 1)
- PERP (p53 apoptosis effector related to PMP22)
- TPD52 (tumor protein D52)
- MAN1A1 (mannosidase alpha class 1A member 1)
- CX3CL1 (C-X3-C motif chemokine ligand 1)
- MFAP5 (microfibril associated protein 5)
- AZGP1 (alpha-2-glycoprotein 1, zinc-binding)
- CPE (carboxypeptidase E)
- GUCY1A1 (guanylate cyclase 1 soluble subunit alpha 1)
- TXNIP (thioredoxin interacting protein)
- ITM2C (integral membrane protein 2C)
- HDAC9 (histone deacetylase 9)
- PCP4 (Purkinje cell protein 4)
- 1060P11.3
- S100A8 (S100 calcium binding protein A8)
- CA2 (carbonic anhydrase 2)
- ST6GAL1 (ST6 beta-galactoside alpha-2,6-sialyltransferase 1)
- ITM2A (integral membrane protein 2A)
- TRD (T cell receptor delta locus)
- OXR1 (oxidation resistance 1)
- PRKACB (protein kinase cAMP-activated catalytic subunit beta)
- SOX11 (SRY-box transcription factor 11)
- GABRP (gamma-aminobutyric acid type A receptor subunit pi)
- FZD6 (frizzled class receptor 6)
- TBC1D31 (TBC1 domain family member 31)
- ST18 (ST18 C2H2C-type zinc finger transcription factor)
- GSN (gelsolin)
- LOC100272216
- RGS5 (regulator of G protein signaling 5)
- NDRG2 (NDRG family member 2)
- HBB (hemoglobin subunit beta)
- TRIM2 (tripartite motif containing 2)
- DST (dystonin)
- RCAN2 (regulator of calcineurin 2)
- PTK2 (protein tyrosine kinase 2)
- PTPRK (protein tyrosine phosphatase receptor type K)
- ACKR3 (atypical chemokine receptor 3)
- RTN1 (reticulon 1)
- CXCL9 (C-X-C motif chemokine ligand 9)
- FGL2 (fibrinogen like 2)
- GREM1 (gremlin 1, DAN family BMP antagonist)
- PPP1R16B (protein phosphatase 1 regulatory subunit 16B)
- RGS16 (regulator of G protein signaling 16)
- HSPA6 (heat shock protein family A (Hsp70) member 6)
- FXYD6 (FXYD domain containing ion transport regulator 6)
- PLA2G2A (phospholipase A2 group IIA)
- SELENBP1 (selenium binding protein 1)
- SELENOP (selenoprotein P)
- RAPGEF5 (Rap guanine nucleotide exchange factor 5)
- TRDV3 (T cell receptor delta variable 3)
- ARHGAP29 (Rho GTPase activating protein 29)
- DHRS7 (dehydrogenase/reductase 7)
- ARMCX1 (armadillo repeat containing X-linked 1)
- CAV1 (caveolin 1)
- CALML5 (calmodulin like 5)
- TNFSF10 (TNF superfamily member 10)
- TMSB15A (thymosin beta 15A)
- SCARB2 (scavenger receptor class B member 2)
- GRB7 (growth factor receptor bound protein 7)
- NFASC (neurofascin)
- LGALS3BP (galectin 3 binding protein)
- SORBS2 (sorbin and SH3 domain containing 2)
- G0S2 (G0/G1 switch 2)
- GTF2H2B (general transcription factor IIH subunit 2B (pseudogene))
- RHOBTB3 (Rho related BTB domain containing 3)
- IL32 (interleukin 32)
- ENPP4 (ectonucleotide pyrophosphatase/phosphodiesterase 4)
- FHL1 (four and a half LIM domains 1)
- SFRP1 (secreted frizzled related protein 1)
- IRF6 (interferon regulatory factor 6)
- INSM1 (INSM transcriptional repressor 1)
- APOD (apolipoprotein D)
- SCPEP1 (serine carboxypeptidase 1)

Decreased expression (50):
- EIF5 (eukaryotic translation initiation factor 5)
- PDLIM1 (PDZ and LIM domain 1)
- GPRC5A (G protein-coupled receptor class C group 5 member A)
- COL5A1 (collagen type V alpha 1 chain)
- RAD51C (RAD51 paralog C)
- EIF4A3 (eukaryotic translation initiation factor 4A3)
- NIP7 (nucleolar pre-rRNA processing protein NIP7)
- DDX10 (DEAD-box helicase 10)
- NOSIP (nitric oxide synthase interacting protein)
- LTBP1 (latent transforming growth factor beta binding protein 1)
- CCDC92 (coiled-coil domain containing 92)
- SYNCRIP (synaptotagmin binding cytoplasmic RNA interacting protein)
- DNAJA1 (DnaJ heat shock protein family (Hsp40) member A1)
- CXCL8 (C-X-C motif chemokine ligand 8)
- ADI1 (acireductone dioxygenase 1)
- BST2 (bone marrow stromal cell antigen 2)
- RPL39L (ribosomal protein L39 like)
- S100A10 (S100 calcium binding protein A10)
- SRSF7 (serine and arginine rich splicing factor 7)
- NOP16 (NOP16 nucleolar protein)
- GRPEL1 (GrpE like 1, mitochondrial)
- SLC26A2 (solute carrier family 26 member 2)
- SLC5A6 (solute carrier family 5 member 6)
- HSPA8 (heat shock protein family A (Hsp70) member 8)
- SFN (stratifin)
- TRA2B (transformer 2 beta homolog)
- PSMC4 (proteasome 26S subunit, ATPase 4)
- KIF14 (kinesin family member 14)
- PLS1 (plastin 1)
- CHMP4A (charged multivesicular body protein 4A)
- KIF20A (kinesin family member 20A)
- MCUR1 (mitochondrial calcium uniporter regulator 1)
- TENT5A (terminal nucleotidyltransferase 5A)
- CCDC86 (coiled-coil domain containing 86)
- HMGCS1 (3-hydroxy-3-methylglutaryl-CoA synthase 1)
- CD47 (CD47 molecule)
- IL1R2 (interleukin 1 receptor type 2)
- UTP14A (UTP14A small subunit processome component)
- JMJD6 (jumonji domain containing 6, arginine demethylase and lysine hydroxylase)
- GADD45B (growth arrest and DNA damage inducible beta)
- AURKA (aurora kinase A)
- YME1L1 (YME1 like 1 ATPase)
- GSPT1 (G1 to S phase transition 1)
- CDH2 (cadherin 2)
- LMO4 (LIM domain only 4)
- LYSET (lysosomal enzyme trafficking factor)
- HEXIM1 (HEXIM P-TEFb complex subunit 1)
- ODC1 (ornithine decarboxylase 1)
- UBE3C (ubiquitin protein ligase E3C)
- YRDC (yrdC N6-threonylcarbamoyltransferase domain containing)
